CRCGN010_HEPG2_24H:M10
Homo sapiens, Harmonizome dataset Carcinogenome Chemical Perturbation Carcinogenicity Signatures

ditiocarb-sodium-trihydrate 4.97 um perturbation at 24 h in HEPG2 (Carcinogenome)

Set type: small molecule perturbation
Association: gene-small molecule perturbation associations by differential expression of gene following small molecule perturbation
Measurement: gene expression by L1000 assay

Increased expression (25):
- VGLL4 (vestigial like family member 4)
- NUDT9 (nudix hydrolase 9)
- MLLT11 (MLLT11 transcription factor 7 cofactor)
- ABHD6 (abhydrolase domain containing 6, acylglycerol lipase)
- CHMP6 (charged multivesicular body protein 6)
- MAP7 (microtubule associated protein 7)
- STIMATE (STIM activating enhancer)
- CCNA1 (cyclin A1)
- PRKCH (protein kinase C eta)
- PEX11A (peroxisomal biogenesis factor 11 alpha)
- PMM2 (phosphomannomutase 2)
- PLOD3 (procollagen-lysine,2-oxoglutarate 5-dioxygenase 3)
- KCNK1 (potassium two pore domain channel subfamily K member 1)
- IKBKE (inhibitor of nuclear factor kappa B kinase subunit epsilon)
- GPER1 (G protein-coupled estrogen receptor 1)
- MAST2 (microtubule associated serine/threonine kinase 2)
- TGFBR2 (transforming growth factor beta receptor 2)
- CYCS (cytochrome c, somatic)
- BIRC2 (baculoviral IAP repeat containing 2)
- CHEK2 (checkpoint kinase 2)
- CEP57 (centrosomal protein 57)
- SIRT3 (sirtuin 3)
- LAG3 (lymphocyte activating 3)
- GRAMD2B (GRAM domain containing 2B)
- DIPK1A (divergent protein kinase domain 1A)

Decreased expression (26):
MRPS2 CDKN1B PLEKHJ1 CDC20 CCNB2 IARS2 DSG2 LDHD OXA1L ZDHHC6 LYPLA1 NT5DC2 CHMP4B GNAS PTPRK HMGCS1 FGFR4 YME1L1 MAPK13 WASHC4 ERBB2 NVL SCAND1 UBAC1 TLR4
ZW10
